Organism: Homo sapiens
Source: DSigDB
Evidence: expression signature from Connectivity Map microarrays

Down in HL60 cells (47):
- ABCA1 (ATP binding cassette subfamily A member 1)
- ADM (adrenomedullin)
- ADRB2 (adrenoceptor beta 2)
- BNIP3 (BCL2 interacting protein 3)
- BNIP3L (BCL2 interacting protein 3 like)
- CCNE2 (cyclin E2)
- CD300A (CD300a molecule)
- CXCR4 (C-X-C motif chemokine receptor 4)
- EGLN1 (egl-9 family hypoxia inducible factor 1)
- ENO2 (enolase 2)
- FAM13A (family with sequence similarity 13 member A)
- FBXO16 (F-box protein 16)
- FCGR2B (Fc gamma receptor IIb)
- GPR18 (G protein-coupled receptor 18)
- HCAR3 (hydroxycarboxylic acid receptor 3)
- HILPDA (hypoxia inducible lipid droplet associated)
- HK2 (hexokinase 2)
- HMGCS1 (3-hydroxy-3-methylglutaryl-CoA synthase 1)
- INSIG2 (insulin induced gene 2)
- KDM3A (lysine demethylase 3A)
- MYLIP (myosin regulatory light chain interacting protein)
- NCF1 (neutrophil cytosolic factor 1)
- NCF1B (neutrophil cytosolic factor 1B (pseudogene))
- NCF1C (neutrophil cytosolic factor 1C (pseudogene))
- NDRG1 (N-myc downstream regulated 1)
- NEDD9 (neural precursor cell expressed, developmentally down-regulated 9)
- P4HA1 (prolyl 4-hydroxylase subunit alpha 1)
- PFKFB3 (6-phosphofructo-2-kinase/fructose-2,6-biphosphatase 3)
- PHACTR1 (phosphatase and actin regulator 1)
- PLIN2 (perilipin 2)
- PLOD2 (procollagen-lysine,2-oxoglutarate 5-dioxygenase 2)
- RGS1 (regulator of G protein signaling 1)
- RGS13 (regulator of G protein signaling 13)
- RLF (RLF zinc finger)
- SLC2A14 (solute carrier family 2 member 14)
- SLC2A3 (solute carrier family 2 member 3)
- SLC2A5 (solute carrier family 2 member 5)
- SLC6A10P (solute carrier family 6 member 10, pseudogene)
- SLC6A8 (solute carrier family 6 member 8)
- TBC1D30 (TBC1 domain family member 30)
- TLR4 (toll like receptor 4)
- TMEM45A (transmembrane protein 45A)
- TNS1 (tensin 1)
- TXNIP (thioredoxin interacting protein)
- VGLL4 (vestigial like family member 4)
- ZNF395 (zinc finger protein 395)
- ZNF654 (zinc finger protein 654)

Up in HL60 cells (15):
CCL4, FKBP4, FRY, GCAT, IL24, MT1E, MT1F, MT1G, MT1H, MT1HL1, MT1M, MT1P3, MT1X, MT2A, ZNF226

Up in MCF7 cells (8):
ATF3, MAFF, MT1F, MT1H, MT1HL1, MT1X, MT2A, SLC30A1

Down in PC3 cells (30):
AP1S1, ATM, BAX, CASP2, CCNE2, CD46, CHP1, CHURC1-FNTB, COPA, CSTF2T, DBT, DCAF7, F2RL1, FNTB, HIRA, HMGA1, KIFC1, LIMD1, MCM4, MET, PIP5K1A, PPP3R1, PSME4, RAD23B, RCC1,
SCAMP1, SCYL2, TAF9B, USP10, YWHAE

Up in PC3 cells (7):
DNAJB9, HSPA1A, DDIT4, APP, HSPA1B, HSPA6, SLC30A1

Compound: betulinic acid
